Organism: Homo sapiens
Source: Harmonizome dataset CMAP Signatures of Differentially Expressed Genes for Small Molecules
Set type: small molecule perturbation
Association: gene-small molecule associations by differential expression of gene following small molecule perturbation
Measurement: gene expression by microarray

Increased expression (100):
TRAFD1 SLC17A9 GRK5 MINDY3 NEK11 CCNT2 KLHL20 VIPR1 SEC23B PPP2R3A PPM1H NCS1 CIAO1 ARVCF ZNF652 NUDT2 MTF2 TGFBI DHRS2 TFPI CLCC1 TPT1 SLC22A14 GJD2 PRKAR1A
HFE GOSR2 IL6ST ATP11B MARCKS NUDT11 YRDC RPL23AP7 GPR107 DGCR11 TRAF4 DNAJC3 AGFG2 BBIP1 PPDPF UBXN2B SAP18 RIPK2 KLF12 CPOX KLHL3 NIPAL2 SLC1A3 UBE3A USF2
ART1 GRM6 ACTC1 MBD3 HTR4 PPBP STAM2 BMPR1A RPL7 MINDY1 F11R IQCE THBS3 PTGDS IKBKB PTP4A1 BCLAF1 NET1 COL5A3 UPK1B TAOK1 AHI1 IL11 RGS19 CLN8
MAP7D3 ANXA2P3 ZNHIT2 TNS1 FDX1 TUBA4B ATXN2 UBA5 SPOCK2 ULK2 KLHL21 MED13L SBNO1 EGR1 TAF12 AIRIM GYPB TCP11L1 ARK2N SOAT1 ZNF124 CLCN3 ELOC MPPE1 DOP1A

Decreased expression (100):
- ANKRD11 (ankyrin repeat domain 11)
- APOO (apolipoprotein O)
- ARHGEF28 (Rho guanine nucleotide exchange factor 28)
- ASL (argininosuccinate lyase)
- BAP1 (BRCA1 associated deubiquitinase 1)
- BMS1 (BMS1 ribosome biogenesis factor)
- CASC3 (CASC3 exon junction complex subunit)
- CDC45 (cell division cycle 45)
- CLK3 (CDC like kinase 3)
- COQ9 (coenzyme Q9)
- CRIP2 (cysteine rich protein 2)
- DEAF1 (DEAF1 transcription factor)
- EEIG1 (estrogen-induced osteoclastogenesis regulator 1)
- EMG1 (EMG1 N1-specific pseudouridine methyltransferase)
- ENTPD3 (ectonucleoside triphosphate diphosphohydrolase 3)
- ESM1 (endothelial cell specific molecule 1)
- ETNK2 (ethanolamine kinase 2)
- EVPL (envoplakin)
- FCGRT (Fc gamma receptor and transporter)
- GMPPA (GDP-mannose pyrophosphorylase A)
- GNL3 (G protein nucleolar 3)
- GP1BA (glycoprotein Ib platelet subunit alpha)
- GRM4 (glutamate metabotropic receptor 4)
- GSTZ1 (glutathione S-transferase zeta 1)
- H2AC25 (H2A clustered histone 25)
- H2BC10 (H2B clustered histone 10)
- H2BC12L (H2B clustered histone 12 like)
- HERC5 (HECT and RLD domain containing E3 ubiquitin protein ligase 5)
- HLA-DMB (major histocompatibility complex, class II, DM beta)
- HMBOX1 (homeobox containing 1)
- INO80D (INO80 complex subunit D)
- INTS9 (integrator complex subunit 9)
- KRT75 (keratin 75)
- LAS1L (LAS1 like ribosome biogenesis factor)
- LRPAP1 (LDL receptor related protein associated protein 1)
- MANSC1 (MANSC domain containing 1)
- MAP1S (microtubule associated protein 1S)
- MAP3K6 (mitogen-activated protein kinase kinase kinase 6)
- MED9 (mediator complex subunit 9)
- METTL22 (methyltransferase 22, Kin17 lysine)
- MGAT4B (alpha-1,3-mannosyl-glycoprotein 4-beta-N-acetylglucosaminyltransferase B)
- MKLN1 (muskelin 1)
- MLST8 (MTOR associated protein MLST8)
- MPHOSPH8 (M-phase phosphoprotein 8)
- MVP (major vault protein)
- NAV2 (neuron navigator 2)
- NFS1 (NFS1 cysteine desulfurase)
- NMNAT2 (nicotinamide nucleotide adenylyltransferase 2)
- NRDC (nardilysin convertase)
- NRGN (neurogranin)
- NRSN2 (neurensin 2)
- OGFRL1 (opioid growth factor receptor like 1)
- OSGEP (O-sialoglycoprotein endopeptidase)
- PADI1 (peptidyl arginine deiminase 1)
- PAF1 (PAF1 component of Paf1/RNA polymerase II complex)
- PCTP (phosphatidylcholine transfer protein)
- PEPD (peptidase D)
- PHKA1 (phosphorylase kinase regulatory subunit alpha 1)
- PLCD1 (phospholipase C delta 1)
- PLCG2 (phospholipase C gamma 2)
- POGLUT1 (protein O-glucosyltransferase 1)
- POLD1 (DNA polymerase delta 1, catalytic subunit)
- POTEKP (POTE ankyrin domain family member K, pseudogene)
- PPP1CA (protein phosphatase 1 catalytic subunit alpha)
- PRKCD (protein kinase C delta)
- PRKRIP1 (PRKR interacting protein 1)
- PRRG2 (proline rich and Gla domain 2)
- PUS1 (pseudouridine synthase 1)
- RBM10 (RNA binding motif protein 10)
- RBMS3 (RNA binding motif single stranded interacting protein 3)
- RECQL4 (RecQ like helicase 4)
- RIC8A (RIC8 guanine nucleotide exchange factor A)
- RIN1 (Ras and Rab interactor 1)
- RPL23AP32 (ribosomal protein L23a pseudogene 32)
- SEZ6L2 (seizure related 6 homolog like 2)
- SLC19A2 (solute carrier family 19 member 2)
- SLC25A1 (solute carrier family 25 member 1)
- SLC35H1 (solute carrier family 35 member H1)
- SLC39A7 (solute carrier family 39 member 7)
- SLC4A2 (solute carrier family 4 member 2)
- SSNA1 (SS nuclear autoantigen 1)
- STK25 (serine/threonine kinase 25)
- SURF2 (surfeit 2)
- TCIRG1 (T cell immune regulator 1, ATPase H+ transporting V0 subunit a3)
- TEFM (transcription elongation factor, mitochondrial)
- TIMM10B (translocase of inner mitochondrial membrane 10B)
- TMEM62 (transmembrane protein 62)
- TRPM2 (transient receptor potential cation channel subfamily M member 2)
- TSG101 (tumor susceptibility 101)
- TSR2 (TSR2 ribosome maturation factor)
- TTC4 (tetratricopeptide repeat domain 4)
- ULK1 (unc-51 like autophagy activating kinase 1)
- USP5 (ubiquitin specific peptidase 5)
- VAT1 (vesicle amine transport 1)
- VPS39 (VPS39 subunit of HOPS complex)
- WDCP (WD repeat and coiled coil containing)
- WNT16 (Wnt family member 16)
- ZFHX4 (zinc finger homeobox 4)
- ZNF35 (zinc finger protein 35)
- ZNHIT1 (zinc finger HIT-type containing 1)

Gene list: amprolium-1898
